GSE219103,GSE219104 0 V 1 PROGESTERONE MOUSE
Mus musculus, Enrichr library RummaGEO DrugPerturbations 2025

Study: GSE219103, GSE219104
Set type: genes differentially expressed after treatment with a drug or compound
Resource: https://rummageo.com/

Up-regulated or higher (1020):
a, Abca4, Abcc3, Abcc6, Abcd1, Ablim2, Acacb, Acad8, Aco2, Acot11, Acoxl, Acp5, Acss1, Actbl2, Ada, Adam2, Adam28, Adam32, Adap1, Adcy5, Add2, Adgre5, Adgrl3, Adh7, Adi1,
Adm, Adra2c, Adtrp, Aebp1, Agr2, Agrn, Ajap1, Aktip, Aldh16a1, Aldh1a2, Aldh3b1, Aldh4a1, Aldoc, Alox5ap, Alox8, Alpl, Ampd3, Angpt4, Ankrd13a, Ankrd35, Ankrd55, Ankrd65, Ano3, Ano4, Ano5,
Ano9, Anxa3, Ap1m2, Ap2b1, Apol6, Aqp2, Aqp3, Aqp5, Arap2, Arfgef1, Arfgef3, Por, Arhgap27, Arhgap32, Arhgap40, Arhgap42, Arhgef12, Arhgef16, Arhgef19, Arhgef38, Arhgef5, Arhgef6, Arl4c, Arl5c, Armc10,
Armc3, Arpc1b, Arpc2, Arrdc4, Asic2, Aspa, Asprv1, Ass1, Astn2, Atmin, Atp10b, Atp13a2, Atp13a5, Atp2c1, Atp2c2, Atp6v0a2, Atp6v0d1, Atp9a, Avil, Axin2, B4galnt3, Bace2, Barx2, Bbln, Bbox1,
Bcat1, Bcl11a, Bcl2l14, Bcl2l15, Bcl9, Bhlhe40, Bicdl2, Blnk, Bltp2, Bmf, Bmp5, Bmpr1a, Bnipl, Brms1, Bsn, Bspry, Btbd17, Btg2, C1ql2, C2cd4a, Ca2, Cabcoco1, Cables1, Cabp7, Cacna2d3,
Cadm4, Cadps2, Calml3, Calml4, Camsap3, Cant1, Capg, Capn13, Capn5, Capn8, Capns2, Capsl, Card10, Cblc, Ccdc120, Ccdc149, Ccdc190, Ccdc194, Ccdc3, Ccdc42, Ccdc83, Ccdc86, Ccdc88c, Ccl28, Ccn6,
Cd24a, Cd276, Cd2ap, Cd300lg, Cd68, Cd79b, Cd82, Cda, Cdc50b, Cdcp2, Cdh4, Cdhr3, Cdhr4, Cdkl1, Cdkn1a, Cdkn2b, Cdsn, Ceacam19, Cebpb, Cep170b, Cep70, Cfap161, Cfap44, Cfap47, Cfap54,
Cfb, Cfi, Cftr, Cgn, Chchd10, Chmp3, Chmp4b, Chrdl1, Chst11, Chst7, Chst8, Cib1, Cilp, Cimap1c, Cimap3, Cipc, CKMT1B, Clca1, Cldn2, Cldn7, Clic1, Clint1, Clxn, Cmtm6, Cndp2,
Cntfr, Col13a1, Col25a1, Col4a3, Col4a4, Col6a5, Col6a6, Colgalt2, Coro1b, Cp, Cpt1a, Crabp2, Cracdl, Crip1, Crispld1, Crispld2, Crocc, Crocc2, Crtac1, Crybg1, Cryl1, Cryz, Csf1r, Ctnna1, Ctnnal1,
Ctr9, Ctsh, Cul4b, Cxadr, Cxcl16, Cyb561, Cyba, Cpn1, Cyp19a1, CYP2F1, Cysltr2, Dact3, Dag1, Dclk3, Dennd2d, Dhcr24, Dhrs7, Dhrs9, Dhx32, Dio1, Dio2, Dio3, Dkkl1, Dlg5, Dnah11,
Dnah8, Dnai2, Dner, Dnm3, Dolpp1, Drp2, Drc2, Dsc2, Dscam, Dsg2, Dspp, Dynlt3, Dynlt5, Ecel1, Ecrg4, Edn2, Eefsec, Efcab3, Efcc1, Efhc2, Efna3, Efnb2, Egfl6, Eif2ak2, Elf3,
Ell3, Epb41l4b, Epcam, Epha7, Ephx1, Epn3, Eppk1, Eps8l2, Epsti1, Epyc, Erbb2, Erbb4, Erc2, Erlec1, Ern1, Esco1, Esr1, Etfa, Eva1a, Evpl, Exoc4, Eya2, Ezr, F11r, Faah,
Fabp6, Fam107b, Fam114a1, Fam124b, Fam131c, Fam151a, Fam171a2, Fam174b, Fam178b, Fam184b, Fam20a, Fam20c, Fam3b, Fam3d, Fam53b, Farp1, Fat1, Fat2, Faxdc2, Fbln1, Fbln2, Fbxw9, Fcgbp, Fcho1, Fgf10,
Fgf2, Fgfrl1, Fggy, Fhod3, Fndc1, Folr1, Foxi1, Foxi3, Foxj1, Foxl3, Fras1, Frem3, Frk, Fuca2, Fut8, Fut9, Fxyd2, Fxyd3, Fyb2, Fzd10, G6pc2, G6pdx, Gabrb1, Gabrp, Gadd45b,
Gadd45g, Gal3st1, Gale, Galnt12, Galnt16, Galnt17, Galnt3, Galntl5, Gcc2, Gdf10, Gdpd2, Gfra1, Ggt5, Ghrl, Gipc1, Gjb2, Glb1l2, Glis3, Glp1r, Gltp, Gmds, Gng12, Gng8, Golm1, Gpa33,
Gpam, Gpd1l, Gpr12, Gpr15, Gpr160, Gpr39, Gpr84, Gprc5a, Gprc5c, Grb7, Greb1, Grem2, Grhl3, Grk3, Gsg1l, Gss, Gtf2f2, Gsr, H6pd, Hacd2, Hacd4, Hebp1, Hebp2, Herc3, Hes1,
Hfe, Hmga2, Hmgcll1, Hoatz, Hoxa7, Hoxc11, Hoxd1, Hoxd12, Hpn, Hps1, Hrh1, Htra1, Ift43, Igf2, Igf2bp2, Igsf10, Igsf21, Igsf5, Igsf9, Ikzf3, Il17b, Il17ra, Il17re, Il18r1, Il18rap,
Il1rapl2, Il20rb, Il22ra1, Il33, Il36b, Il36rn, Il4ra, Inava, Inhbb, Inpp5j, Insrr, Ints4, Irf2bpl, Irs4, Itgb6, Itih2, Itih6, Itm2b, Itpr1, Itprid1, Jdp2, Jup, Kank4, Kcne1, Kcne5,
Kcnh5, Elk3, Kcnk1, Kcnn4, Kcnq1, Kcns3, Kcnt2, Kctd4, Kdf1, Kera, KIAA1217, KIAA2012, Klf3, Klf4, Klhl14, Klhl31, Klk10, Kmo, Krt13, Krt15, Krt18, Krt19, Krt7, Krt78, Krt8,
Krt80, Krt84, Krtcap3, Ky, L1cam, Lad1, Lama1, Lama5, Lamb3, Lamtor2, Lap3, Lasp1, Lcn2, Lcorl, Ldoc1, Lgals12, Lgals9, Lgi2, Lgr6, Lhfpl4, Liat1, Lifr, Lig3, Lin28b, Lipg,
Lix1, Llgl2, Lnx1, Lnx2, Lonrf1, Lpcat2, Lpl, Lpo, Lratd2, Lrig1, Lrrc15, Lrrc26, Lrrc71, Lrrc8d, Lsr, Ltbp1, Ltbp3, Ltf, Lypd2, Lypd6b, Lzts3, M6pr, Macc1, Magi3, Mal2,
Mall, Man1b1, Man2b2, Map1lc3a, Map3k9, Map6, Mapk13, Mapkapk3, Marveld3, Mboat2, Mcub, Me3, Med12l, Med16, Med24, Meltf, Mettl24, Mgam, Micall2, Micu1, Misp, Mknk2, Mkrn1, Mkrn2os, Mlph,
Mocos, Mogat1, Mogat2, Mphosph8, Mpzl2, Mrc2, Ms4a10, Msi2, Msrb2, Msx2, Psap, Muc20, Muc4, Muc5b, Mvd, Mx1, Myb, Mybpc1, Mycbp2, Mycl, Mycn, Myh7, Myh7b, Myl4, Myo18a,
Myo18b, Myo1d, Myo3b, Myo5c, Myo7a, Naaa, Napsa, Naxd, Ncam1, Ncf2, Nckap1, Ndufa11, Ndufv3, Nectin4, Nedd9, Net1, Nfe2l2, Nfe2l3, Nfib, Nherf1, Nhlrc4, Nme9, Nmur2, Nol4l, Cnp, Nppc,
Nqo1, Nrg1, Nrip1, Nrsn2, Nrtn, Ntrk1, Nucb1, Nuggc, Nutf2, Nxnl2, Nxt2, Olfm2, Omd, Omp, Opn3, Osbpl10, Osbpl1a, Osgin1, Otogl, Otop1, Ovol2, Oxtr, P2ry14, Padi1, Padi2,
Padi4, Pak3, Paox, Papln, Pappa, Pag1, Pappa2, Papss2, Paqr5, Parm1, Pcgf5, Pck1, Pclo, Pcolce2, Pcsk6, Pcsk7, Pctp, Pde1b, Pde1c, Pde7b, Pde8b, Pdlim5, Pdxdc1, Pdzd2, Peg10, Peli3,
Pemt, Perp, Pfkfb4, Pgcka1, Pgd, Ggt1, Pgpep1, Phactr1, Phex, Phf24, Phldb3, Phyhip, Phyhipl, Pigr, Pigt, Pink1, Pkhd1, Pkp2, Pkp3, Pla2g12a, Pla2g2e, Pla2g4f, Pla2g7, Plaat1, Plcd3,
Plcg2, Plch1, Plch2, Plekha6, Plekha7, Plekhg6, Plet1, Plpp2, Plppr4, Plxna4, Plxnb2, Pm20d1, Pmepa1, Pnliprp1, Pnoc, Pnpla2, Podn, Pon3, Ppargc1b, Ppfibp1, Ppm1h, Ppp1r1b, Ppp1r36, Ppp2r2b, Ppp2r2c,
Mbp, Prima1, Prkaa2, Prkab1, Prkcd, Prnp, Prok2, Prom2, Prr29, Prr5, Prrg1, Prrg4, Prrx2, Prss23, Prxl2a, Psd2, Psmd3, Ptbp3, Ptgdr2, Ptges2, Ptgfrn, Pth2r, Ptpn18, Ptpn3, Ptpn5,
Ptprf, Ptprh, Ptprj, Ptpru, Pygb, R3hcc1l, Rab11fip1, Rab11fip4, Rab17, Rab19, Rab20, Rab27b, Rab32, Rab3d, Rab43, Rab44, Rad18, Radx, Ralbp1, Raly, Ramp3, Rapgefl1, Rara, Rasal1, Rasgrp1,
Rassf3, Rbm20, Rerg, Rexo2, Rgl3, Rgs13, Rhbdl2, Rhoc, Rhoq, Rimklb, Ripply1, Rnase10, RNASET2, Rnd3, Rnf112, Rnf128, Rnf130, Rnf141, Rnf152, Rnf180, Rnf186, Rnf19a, Rnf43, Rnpep, Ror2,
Rpn2, Rprm, Rps6ka1, Rps6ka3, Rrbp1, Rufy4, Rybp, S100a14, S100a5, Sack1b, Sack1c, Sack1e, Samd13, Saxo1, Scml4, Scn4a, Sctr, Scube1, Scx, Sdc2, Sdcbp2, Sdhb, Sdk1, Sec61a1, Sel1l3,
Sema3a, Sema3b, Sema3d, Sema3f, Serinc2, Serpina12, Serpina9, Serpinb10, Serpinb11, Serpinb5, Serpinb7, Setbp1, Sftpd, Sgpp2, Sgsm1, Sgsm2, Sh2d4a, Sh2d4b, Sh3bgrl2, Sh3tc1, Shisa2, Siglec1, Sil1, Six1, Six4,
Skil, Slc14a1, Slc16a14, Slc22a2, Slc22a3, Slc25a13, Slc26a9, Slc27a2, Slc27a3, Slc27a6, Slc28a1, Slc28a3, Slc2a2, Slc2a5, Slc35g1, Slc39a2, Slc3a2, Slc40a1, Slc44a4, Slc5a9, Slc60a1, Slc6a13, Slc6a7, Slc7a11, Slc7a1,
Slco5a1, Slit2, Sltm, Smagp, Smim24, Smpd3, Smpdl3a, Sncaip, Snx7, Sod3, Spata20, Spata22, Specc1, Sphkap, Spmap2, Spmip5, Spon2, Spred1, Spred2, Spry1, Sptbn2, Sptlc1, Srcin1, Srd5a2, Srpx2,
Sstr1, St14, St6gal1, Stard3, Stat5a, Stat5b, Stc2, Steap1, Steap2, Stim2, Stimate, Sting1, Stk10, Rp2, Suclg1, Sulf2, Susd1, Sycp1, Syne4, Syngr2, Synj2, Sypl1, Syt1, Sytl5, Tacstd2,
Taf7l, Taldo1, Tax1bp3, Tbc1d30, Tcea3, Me1, Tdrp, Tenm4, Tent5b, Tesc, Tex2, Tfap2c, Tff2, Tgfb3, Tgm6, Thbs1, Themis2, Thnsl2, Thsd4, Tiam1, Tinag, Tjp3, Tlr1, Tlr4, Tlr5,
Tlr9, Tm9sf2, Tmc6, Tmcc3, Tmed10, Tmem102, Tmem109, Tmem141, Tmem171, Tmem178, Tmem200a, Tmem200b, Tmem221, Tmem229a, Tmem248, Tmem266, Tmem40, Tmem45b, Tmem54, Tmem79, Tmem86a, Tmie, Tmprss4, Tmtc4, Tnfrsf17,
Tnfrsf1b, Tnip3, Tnni2, Tnnt3, Tnrc18, Togaram2, Tpbgl, Tpcn1, Tprg1, Tprn, Trabd2b, Trim16, Trim2, Trim46, Triobp, Trp53inp1, Trpc3, Trpc4, Trpc5os, Trpm4, Trpm6, Trpv4, Trpv6, Tspan1, Tspan33,
Tspan8, Tspo, Tst, Ttc22, Ttc39a, Ttc39c, Ttc7, Ttc9, Tuft1, Tulp1, Twsg1, Ubl3, Ubxn10, Ubxn8, Ucp2, Unc5cl, Unc93b1, Upk1a, Upk2, Uroc1, Usp43, Utf1, Vav3, Vmac, Vps13c,
Vps53, Vwa3b, Wbp2nl, Wfdc2, Wfs1, Wif1, Wls, Wnk2, Wnt4, Wnt5b, Wnt7a, Wnt7b, Wwp2, Zan, Zbtb7c, Zfp185, Zfp704, Zp1

Down-regulated or lower (1192):
Plod1 Bicdl1 Zbtb16 Sema5a Map1b Coch Adcy9 Sec14l1 Mark1 Eeig2 Pnpt1 Acot7 MMP23B Slc2a3 Klf2 Acsf2 Adarb2 Fbxl22 Aldh1l1 Atp12a Itgb8 Tacc2 Nckap5 Adamts12 Cdc14a
ZNF446 Hhipl1 Fkbp5 Cd44 Nexmif Adam12 Nid1 Rab11fip5 Epb41l3 Shank2 Lrrc7 Spink1 Vldlr Arap1 Gdf7 Jph4 Kif7 Tbc1d12 Tsku Fah Cdkn1c Erc1 Fst Cplx2 Rpl22l1
Ptprz1 Pcdh17 Ppp1r12b Nek6 Cdh5 Col12a1 Boc Lrrc28 Cd109 Cfap46 Lbp Htr1a Parvb Atp2b4 Myl9 Cd36 Palld Nr5a2 Usp48 Egfl7 G0s2 Arl4d Cdh6 Ppfia2 Morc4
Jam2 Abcc5 Calb1 Msn Peli1 Plscr3 Preb Hilpda Crip2 Fam184a Penk Rasgrp2 Smox Ikzf1 Stim1 Zfp647 Hsd11b2 Lrrn3 Flot2 Kif3a Sox18 Rasl11b Grin2b Tbpl1 Tmod2
Adgrg2 Nrxn2 Bahcc1 Carmil3 Npdc1 Oplah Dimt1 Acaca Fbxl3 Cln5 Pmp22 Amer2 Cmtm3 Slc24a4 Heg1 Tmem165 Cyp27a1 Sox12 Magix Cyp26c1 Npas4 Plppr3 Nog Arg2 Poglut2
Rps6ka5 Minar1 Acta1 Nme4 Plcl1 Bbs9 Aspg Tnfrsf21 Dnajc18 Nptxr Arsj Hrk Mchr1 Ippk B3gnt7 Ddit4l Col24a1 Grik1 Abcb6 Tmc7 Fn1 Igdcc4 Chrm2 Ppm1e Efs
Ano2 Wnt2b KIAA1958 Nos1 Shank3 Tcf23 Inf2 Camk1g Slc26a6 Afap1l1 Heyl Shisa3 Cers4 Kcnt1 Entpd2 Dtx3 Aldh6a1 Gpsm2 Fmo1 Usp32 Igf1 Exoc6b Lin7a Zfyve21 Sfrp4
Pdgfra Adam11 Zc3hav1l Inpp5f Bdh2 Ocrl Arhgap28 Gstz1 Col22a1 Lpcat1 Sct Klhl23 Tmem196 Dpep1 Acod1 Hsd3b7 Prickle1 Evc2 Pygl Micall1 Tm4sf1 Gamt Slc29a1 Them6 Prune2
Myo9b Nalcn Zdhhc17 Tia1 Shc3 Ccdc85a Cth Tcea2 Krt23 Tcf15 Vsig2 Lpar1 Dipk2a Cyth3 B4galnt4 Thrsp Nos3 Zfp354c Fam234b KIAA1614 Ovgp1 Cited4 Rogdi Ptk2b Ypel1
Col11a1 Nt5dc3 Camta1 Dzip1 Tgif2 Lrrc4c Scin Cdh10 Mtor Cyp1b1 Coro6 Col26a1 Dlc1 Ostm1 Bsdc1 Ca4 Tex15 Bdkrb2 Dhtkd1 Pdzd4 Zfp516 Kif3c S100pbp Lima1 Scnn1b
S1pr1 Rasip1 Fbf1 Asl Prelid3a Adgrl1 Nxpe2 Prr3 Nxpe4 Begain Tmem132c Mras Ptn Cwh43 Atp10a Itih5 Ctxn1 Mad2l2 Bok Slc10a6 Usp2 Frs2 Tbc1d24 Gmip Nptx2
Tnik Nyap1 Col18a1 Dlg4 Gatm Tnpo1 Pcdhb14 Rel Cpe Tle2 Notch3 Npy2r Niban3 Ep400 Smtn Tnfrsf9 Sptlc3 Cobl Ric1 Fscn1 Dusp2 Plekhg2 Hook1 Ppp1r14a Fam181b
Ap1s3 Ugp2 St6galnac4 Arl8a Cxcl12 Simc1 Dcc Ndrg4 Pcsk5 Slc39a4 Rcsd1 Lrp4 Sh3bgr Ggt6 Trmt1 Ptx3 Nicn1 Slc25a48 Ptger2 Dcaf6 Tbx2 Atxn7l2 Utp25 Cep68 Ccdc39
Tacc1 Ccdc187 Mpp3 Masp1 Col15a1 Smoc1 Tiparp Rims1 Ackr4 Msx1 Jag2 Adamtsl4 Irf6 Gramd1b Sufu Postn Epha8 Drd4 Amer1 Map3k12 Col4a5 Ccn2 Orai3 Twist2 Tesk2
Sbspon Dctd Pcdh8 Stra6 Myc Kdm7a Zfyve16 Ccp110 Lhx6 Usp40 Syngap1 Pdlim3 Sorl1 Etnk1 Cdk8 Plekha1 Slc43a3 Scn2b Cnn1 Ptch1 Spns2 Lrrc3b Arhgef15 Rnf144b Isg20
Nisch Plxnb1 Ca3 Mthfd2 Fastkd1 Ephb1 Rnf150 Frmd3 Sccpdh Tagln Eya1 Lama2 Hycc1 Entrep1 Draxin Pbx1 Klf12 Arvcf Usp35 Ace2 Lmod1 Vps37a Arid1b Bfar Il13ra2
Asph Npl Zfp1 Syn2 Pcbp4 KIAA0408 Maf Hspa12b Naa11 Nsg2 Faxc Smim41 Nlk Wwp1 R3hdm1 Slc16a12 Apbb2 Galntl6 Scn4b Tram1l1 Pde7a Tgfb1i1 Myef2 Lrp2 Pde1a
Slitrk5 Rnf157 Rragd Foxred2 Sh3bp1 B3gnt5 Kbtbd11 Hsf2 Spns1 Slc7a2 GZMH Nedd4l Elmo1 Ddhd2 Zc3h12c Creb5 Clic4 Purg Snapc4 Bbx Prpf40b Sobp Eogt Msantd4 Maob
Col4a6 Cpxm2 Abat Mertk Gmnn Dclre1c Pex11a Dtx1 Zbtb20 Amhr2 Bag3 Fhl1 Dnah14 Actr8 Dock5 Arhgef25 Lonrf2 Fblim1 Grp Smco3 Gnb4 Steap4 Srd5a1 Gcnt1 Taf1d
Hmgn3 Ddx51 Angptl7 Heph Ankfn1 Map3k6 Ppm1f Tgfbrap1 Prdm1 Cpt1c Hnf1a Map3k13 Nudt19 Nxf1 Pex13 Errfi1 She Syt4 Nckap5l Meis3 Rce1 Vipr2 Tppp3 Ptprn2 Osgin2
Sfi1 Cep85 Klf8 Mcc Satb1 Tspan7 Grid1 Reps1 Ankrd33b Efcab12 Agtr2 Il9 Rab3a Arhgap20 Hc Nrgn Tie1 Capn6 Gli1 Cdc37l1 S100g ZNF248 Egflam Zhx3 Entrep3
Scn3a Corin Chst2 Inha Sh3tc2 Pdzrn3 Evc Gpc2 Il15ra Nalf1 Ammecr1 Sorcs2 Sec16b Gja4 Nbea Tmem132e Gsdme Thbs3 Selenon Nav3 Htr1b Map2 Tmtc1 Mapk8ip3 Sparc
Sec14l2 Sema5b Ulk2 Osr2 Slc39a14 Pcyt1b Slc13a5 Scara5 Zbtb46 Podxl Abcc4 Plppr5 Nfatc2 Calcrl Mtr Avl9 LOC728392 Nnat Efna2 Dleu7 Klrg1 Arid2 Mfap2 Ccbe1 S100a6
Crybg3 Sema6a Gli3 Gzmb Tmem26 Meig1 Procr Ldhd Rgs2 Add3 Mllt6 Sult1a1 Cldn9 Vash2 Kcnk4 Itprid2 Gja5 Zfp532 Sfrp2 Ube2ql1 Lin7b Zfp821 Lmtk3 Nr2f2 Adamts20
Qtrt2 Ppic Trim35 Fancc Hoxd9 Tmem100 B4galt6 Ccdc40 Tmem65 Dtx4 Efemp1 Gpr176 Ikzf4 Aldh7a1 Abca5 Shc2 Pced1a Septin4 Pfn2 Pla2g10 Myh11 Prss12 Lamc3 C1qtnf12 Six5
Pde3b Frmd6 Lrrc45 Nell1 Mrgpre Far2 Cert1 Plekho1 Mme Tdrd3 Nlgn2 Gap43 Edil3 Marcksl1 Zfta Mdfic2 Mtmr6 Olfml2b Ablim1 Synm Eomes Soat1 Acsl6 Spock2 Mmp15
Cfap74 Jazf1 Gjd3 Cdh11 Ggta1 Adam19 Vash1 Pls3 Ramp1 Sema6c Lef1 ZNF566 Tppp Rab40b Parp2 Bmp2k Rit2 Prrt2 Hacd3 Olah Prdm2 Josd1 Syt7 Il2rb pc
Nol4 Cpz Agpat4 Ptpro Zfp629 Pdgfrb Hs3st1 Tenm3 Cxxc1 Ctsd Hrh4 Prkd1 Flna Tcaim Lrriq4 Stx18 Pdlim4 Ccdc141 Inpp4a Tfap4 Myd88 Fbxl16 Tubb4a Rnf24 Medag
Ttbk2 Hmcn1 Cdo1 Arl4a Galnt18 Rragb Aqp11 Glce Vstm4 Gabbr1 Ism1 Kcnd3 Slc5a11 Arhgef26 Nrcam St6gal2 Rigi Ihh Wars1 Lmbr1 Tmem200c Apbb3 Taok2 Gldc Dpf1
Nde1 Flvcr2 Plcb4 Cnksr3 Fndc4 Hopx Tfpi Antxr2 Kcne4 Calb2 Slitrk3 Srpx Serpinb12 Slc7a6 Fbxo10 Pkdcc Kcnc3 Tspan11 Arap3 Nxpe3 Adra2a Hoxa11 Nsun7 Hspb8 Tub
Prdm5 Tceal8 Clca2 Dusp14 Col23a1 Maoa Slc4a4 Tekt2 Gpc6 Shroom1 Apln Adipor2 Per1 Fosb Tada2a Gramd1a Fam43a Abhd3 Ascl4 Cntn3 Mpp1 Ndp Sun1 Dab1 Cacng4
Map3k3 Cobll1 Islr2 Lrp3 Vit Nfilz Ppp3ca Fam169a Hey2 Spats2 Itga8 Fbln5 Ehd2 Zc3h11a Myadm Zfyve9 Slc5a5 Zfp142 Crtc3 Rbpms2 Nrip2 Tmeff2 Acan Ca11 Hif3a
Egfr Sox5 Svep1 Gxylt2 Fam167a Sorbs3 KIAA1755 Ubxn11 Zmpste24 Nkain1 Hoxd10 Mllt3 Itpk1 Ak4 Pgbd5 Elovl2 Ppp3r1 Tns3 Slc2a4 Fat4 Il17rb Tal1 Klhl4 Thsd1 Rhob
Kcnb2 Tmem130 Lrrn1 Pcp4 Mef2a Herc1 Gcnt4 Fkbp1a Tnfsf13b Sfxn2 S100a10 Ankrd13b Amotl2 Evl Edaradd Spring1 Ddah1 Shd Vim Socs7 Sertad4 Wfdc1 Rxfp1 Cd34 Mapk11
Neo1 Rnf144a Rasl12 Tdo2 Ripor2 Rtn1 Kcnd2 Rims3 Nlgn3 Kctd17 Peli2 Arhgap21 Btbd3 Ttn Ntng2 Rap2b Septin8 Pde5a Grid2ip Lipa Eid2 Cnn3 Rhoj Flot1 Ier5
Ly75 Gas1 Itpr2 Rgs5 Sgk3 St8sia2 Degs2 Cep131 Ank2 Pthlh Tmem132d C1qtnf6 Mpp2 Bltp3b Gpc3 ZNF251 Plac8 Insl6 Wscd2 Clmn Ebf1 Atp1b1 Cd93 Chrd Asphd2
Bcorl1 Pacsin3 Scara3 Rgs20 Vat1l Dclk2 Cebpa Nptx1 Flvcr1 Pik3ap1 Ndrg3 Klf9 Spag9 Loxl3 Hydin Fam149a Smarca2 Eef2 Nfil3 Nr0b1 Lurap1 Tchh Kctd12 Artn Nsg1
Bckdhb L3hypdh Ednrb Rhou Aff1 Adamts17 Mtnr1b Sulf1 Myzap Trnp1 Inka2 Numbl Tac2 Chodl Rgs16 Slain1 Rab34 Gnl3 Slc25a32 Mfap5 F2r Lims1 Iah1 Rundc3a Aldh1b1
Glul Chadl Eppin Cdc42se2 Vgll3 Ppp1r12c Pknox2 Ggt7 Scarf1 Topors Tert Grb10 Apela Fbln7 Ogdhl Tamalin Pnn Has2 Rps6ka2 Lrrc8c Mypop Gpr173 Fbxo17 Nme8 Ntng1
Mest Runx2 Tmem178b Cpsf4l Shisal1 Xylt1 Ptch2 Slc4a8 Rab33b Nova2 Muc16 Irak3 St8sia5 Kcng1 Cd83 Hoxa10 Map1s Lacc1 Josd2 Ryr3 Snx30 Armcx3 Pus7 Alkbh8 Kcnq5
Pdp2 Ubn1 Zfp239 Slc4a7 Adamts14 Nacc2 Cldn3 Daam2 Ripply3 Gdi1 Ankrd10 Dpysl4 Fzd1 Esam Entrep2 Bcl6b Tshz3 Oxsr1 Abi2 Eef1a1 Haus8 Caprin2 Amotl1 Dlgap2 Snx25
Rgmb Klhl22 Gpt2 Dnajc1 Pitrm1 Adamts7 Runx1t1 Zfp12 Tnfaip6 Actg2 Secisbp2l Lrrc4b Fez1 Nherf2 Pcdh19 D630045J12Rik Slc16a11 Rdx Rap2a Phldb2 Ptger3 Wasf3 Serpinh1 Lactb2 Adarb1
Ccdc106 Fbn1 Rpl10a Ryr2 Kif26a Lpar2 Thy1 Gdf11 Wnt11 Tsc22d3 Slc1a3 Plagl1 Rarres2 Cebpd KIAA1549L Rps8 Wt1 Cdr2l Gpr162 Plin4 Akr1d1 Ttc7b Brsk1 Matn2 Tent5c
Stac2 Pawr Surf2 Pcdh1 SLX1A Tex35 Rbm24 Basp1 Celf4 Kcnab1 Slc1a1 Septin11 Slc35d1 Tram2 Rp1 Znhit6 Cacng7 Jcad Bsnd Htr2a Rlf Gria4 Golga5 Tbkbp1 Lrrn4
Ralgps2 Klhl2 Slco4c1 Mier3 Snai1 Csmd1 Pi15 Gprc5b Dbt Frmpd1 Plpbp Dpysl3 Mcam Fstl1 Kif1b Msi1 Slc30a4 Kif17 Tll1 Rassf2 Nfx1 Fgfr2 Pth1r Tspyl2 Synpo2
Zfp57 Ebpl ZNF454 Map7d2 Bambi Dpt Tmod1 Acss3 Tpm1 Cacna1d Large1 Tmem117 Piezo2 Pdzrn4 Lpar3 Ankrd29 Mmp19 Mfhas1 Plcg1 Cd200 Klf15 Pdgfd Sipa1 Tekt1 Tspan5
Eml1 Mccc1 Clcn5 Cpeb1 Atf5 Fam216a Snai2 Gnai1 Phf21a Dmpk Eno3 Spice1 Lamc1 Pgrmc2 Kcnc4 Fam222b Cldn1 Dzip1l Card14 Tmcc2 Tmem156 Gpld1 Tmco2 Msrb1 Heca Hdc
Sybu Plekha5 Trarg1 Man2a2 Adamts19 Glrx Tbc1d4 Igfbp6 Kctd14 Rnf207 Prtg Rorb Pfkfb3 Gpr161 St3gal1 Prr33
